BRD-K76620631
Homo sapiens, Harmonizome dataset LINCS L1000 CMAP Chemical Perturbation Consensus Signatures

Set type: small molecule perturbation
Association: gene-small molecule associations by differential expression of gene following small molecule perturbation
Measurement: gene expression by L1000 assay

Increased expression (197):
ZNF692, ERBB4, CFL1, PDS5B, KCNK5, INTS3, RPP38, SLC2A1, TREM1, FPR2, VAV3, SQOR, CYB561, KCNA3, DOK4, MYO5C, CSF3R, SLC15A2, GGA1, NLRP3, MGAM, AVEN, IL4R, BID, KCNJ6,
LRRC8D, GABRA5, ABCC10, TSPOAP1, CAPN1, RPL39L, APOBEC3A, KDM5B, RPS24, PADI4, PIK3R5, OXSR1, IRAK3, IDO1, ATRNL1, SIRPB1, NEUROD6, ZNF804A, FRMPD4, PLS1, GFI1B, DGKI, RREB1, LIMK2, IL12A,
TSPYL5, TCF20, SRRM1, ANGPT1, FUT8, IREB2, MICAL2, KAT6B, FBXO41, ARHGEF10L, PHKB, MYO10, PLA2G1B, CNKSR2, PRTN3, MAMLD1, TNS3, KLHL9, TCEA1, CCND1, RFPL3, PATZ1, ADSS2, PPCDC, KIF26B,
CADM1, SLC27A3, P2RX1, MOK, ATP11B, RFPL2, RFX7, RPAP1, MS4A2, LSM14B, KLC2, GLS2, MACIR, BTBD2, STK4, PRR7, LNPEP, MTA1, WDHD1, PAFAH1B1, RPL7A, H2AZ2, SCN2A, SYN3, FFAR2,
KCNN2, BAHCC1, ADISSP, ADGRE2, CYP4B1, P2RY2, PILRB, MLLT3, ELL, BCL11A, MCM3AP-AS1, USP25, CPSF7, RPA4, TLN2, PRC1, QTRT1, SMR3A, ZNF512B, NSMAF, TPM4, RBM47, PILRA, KRT24, HIC2,
NUP133, RRAGA, BSPRY, ZZZ3, TESPA1, KRT6A, ZC3H4, GFPT1, AKAP17A, NOP10, RPL39, SYCP1, RASGRP2, SCAI, FOSL2, DRD1, NOS1AP, NANOG, HMBS, FOLR1, HSP90AA1, SMR3B, CALB1, GCNT4, PAIP2B,
LARP1, DLGAP5, CEP170B, PCGF3, ARHGAP26, ENTREP2, SUGP2, RRS1, TTLL12, CYP4F3, LRFN4, DPY19L2P2, MTHFS, TMEM147-AS1, PKD1, MPO, FLNA, ANXA3, SLC35E2B, RAB15, DNAJC13, SMC4, FTH1, TLR5, LIN28A,
COA7, MEIS1, MUS81, EREG, JRKL, MORF4L2, MTUS2, KHDRBS2, CALCR, FAM216A, DGKB, SMAD6, AJAP1, DVL1, SERPINI2, PID1, SVIL, SLITRK2, SLC7A11, SLC38A10, PRKCI, TYW2

Decreased expression (196):
FYN, CST6, CITED1, GSTT1, ARHGEF5, CXCL14, MARCHF6, CAMK1, MAP4K1, APOE, DYNLT3, PHYH, HOXA5, CPE, PROS1, TIMP2, BAG1, MDK, PDCD6, DAB2, GPR137B, CTNS, CFI, CPQ, SERPINA3,
CLEC3B, MAGED2, CCL2, CIDEA, ADAMTS9, ECH1, SDHAP1, NAGA, CRY1, CXCR4, MYO6, PPP2R5A, CEP112, CRTAP, GOLM1, MGP, GLT8D2, EPS8, HLA-C, RAMP3, CEMIP2, PIGT, TIMP1, FBLN5, MAF,
PLA2G4C, IL6ST, TMT1A, SDF2, CHRNA9, CXCL13, IL1RAP, NUP88, RPS6KA1, PRKAG1, MAPK3, CLN8, MMP10, RHOC, NOD1, UGCG, TRAF1, SDHA, SNX4, UNC119, RAMP2, ECI2, SULT1C2, CGA, FN3KRP,
RAP1GAP, GHR, PCOLCE, ACTR6, HDAC1, CLEC10A, RTN1, PRKAB1, HMCES, CD72, ALDH1A2, ACSF2, BCL2, LGALS8, CENPU, CSRP2, TLE3, OSBPL1A, ETNK2, KLHL36, RAB40B, SERINC3, IP6K2, PLA1A, PAX3,
TRPM8, OSR2, C22orf31, SVEP1, PCGF2, CHUK, KCTD12, SCCPDH, MICALL2, CYP1B1, KAZALD1, RAB11A, SCARB2, PCK1, SELE, GLB1L, DUSP14, ECHS1, LYVE1, HLA-F, ABCA5, RCAN1, FZD9, ANAPC5, RNASE1,
PDPN, SEMA6D, C1R, OSMR, LRP4, MYCT1, KDM4D, SRGN, CRABP2, POM121L2, ACKR1, F2R, HSPB8, GSN, RELB, HLA-B, CIB2, C1orf54, POU4F1, ICAM1, ADRA2A, A2M, TRIM38, CCL21, EIF4A1,
MSX1, STXBP1, TCTN1, ASXL1, F2RL2, SCAMP3, ACSL3, IGF1, BCAP31, LAGE3, TBC1D15, GEM, MEAF6, TPK1, LIMA1, SLC38A7, EFEMP1, NDUFB11, CD34, CAND2, MAFF, CLDND1, VASH2, SPSB1, BIRC3,
TPP1, PSMB9, ACTR1A, CD63, CD209, ACSM1, ATP6AP1, ABCA8, PIK3C2B, IL32, BRAF, IFT54, PRKAA1, VKORC1, TNN, ZDHHC14, STAB2, CTSK, VCPIP1, DCP1A, PIK3IP1
